CPC006 HCC515 24H-BRD-K90826279-20.0
Homo sapiens, Enrichr library LINCS L1000 Chem Pert

Set type: genes differentially expressed after treatment with a drug or compound
Resource: https://clue.io/

Up-regulated or higher (12):
AMDHD2, APOC4, ASGR2, CDHR1, ERLIN1, FAM149B1, HTR5A, LSM14A, NRSN2, NRTN, PROS1, XBP1

Down-regulated or lower (9):
- HTR3A (5-hydroxytryptamine receptor 3A)
- H4C4 (H4 clustered histone 4)
- CDC14A (cell division cycle 14A)
- CYLD (CYLD lysine 63 deubiquitinase)
- TRPM3 (transient receptor potential cation channel subfamily M member 3)
- AKT1 (AKT serine/threonine kinase 1)
- AURKA (aurora kinase A)
- CDKN2D (cyclin dependent kinase inhibitor 2D)
- AAK1 (AP2 associated kinase 1)
